Organism: Mus musculus
Source: Enrichr library RNAseq Automatic GEO Signatures Mouse
Set type: genes differentially expressed between conditions of a GEO RNA-seq study

Up-regulated or higher (250):
5730596B20Rik, Dcc, Acan, Adam19, Adamts5, Adgra3, Adgrg6, Aifm2, Aldh4a1, Alx1, Angptl1, Ano1, Apbb2, Arfgap1, Arhgap18, Arnt2, Asb4, Asb5, B3gnt5, Baiap2l1, Bdnf, Bhlhe41, Ca13, Capn6, Ccdc85a,
Ccdc88c, Ccser2, Cd34, Cd59b, Cdc14b, Cdh19, Cdhr1, Cdk14, Cdk6, Cdkn2a, Cela1, Cfh, Cgnl1, Chrm3, Cmah, Col11a1, Coro2b, Coro6, Cpa6, Cpe, Crim1, Ctnna1, Ctsh, Cxcl12, Cyp1b1,
Dab2, Dapk1, Dennd2b, Diras2, Disp1, Dock8, Dscam, Dtx4, Efemp1, Efnb2, Egfr, Egln3, Elavl4, Enpep, Esm1, Etv5, Eya2, Eya4, Fam149a, Fam171b, Fbln2, Fbxl7, Fgf7, Flnc, Fn1,
Fndc3a, Fndc3b, Foxc1, Foxg1, Fzd1, Fzd7, Gadd45g, Galnt10, Gask1b, Gbe1, Gcnt1, Gcnt4, Gdf7, Ggct, Gipc1, GM15662, Gm28308, Gm6863, Gpat3, Gprc5c, Gprin3, Gpx8, Gramd1b, Gzma, Gzmb,
Gzmc, Gzmd, Gzmf, Gzmg, Hecw1, Hip1, Hipk2, Hmcn1, Hoxa2, Hoxa3, Hoxa4, Hoxa5, Hoxa6, Hoxa7, Hoxc4, Hoxc5, Hoxc6, Hoxd9, Hs6st2, Hspg2, Dap, Igf1r, Igf2, Il2ra, Rif1,
Itga3, Itgav, Jade1, Kalrn, Kcnh2, Ktn1, Large2, Lgi2, Lpcat2, Lrig3, Ltbp3, Fez1, Mal, Map3k7cl, Mapk12, Mef2a, Meis2, Mertk, Mier3, Mmp2, Mogat2, Mtcl1, Myh10, Myl12b, Myo5c,
Naglu, Nbeal1, Nectin3, Neo1, Nes, Nfib, Nid1, Nid2, Nopchap1, Npdc1, Npr3, Nptx1, Npy1r, Ogdhl, Ogn, Olfml2b, Palmd, Pbx1, Pcdh17, Pdlim5, Peak1, Peg10, Pex5, Pgpep1, Pkd2l2,
Pla2g4a, Plekha2, Plekha5, Plk2, Plpp2, Plscr2, Plxnb1, Prf1, Prkaa2, Ptprf, Ptprk, Raph1, Ret, Rflnb, Rgs2, Rnf38, Runx1t1, Scarf2, Scel, Scn3a, Sel1l3, Sema3a, Septin6, Serpinb6b, Sfrp1,
Sh2d5, Sh3bp5, Sh3rf1, Sim2, Six1, Six4, Skap2, Slc14a1, Slc16a4, Slc38a4, Sorbs2, Sparc, Spcs3, Specc1, Speg, Spry2, Spry3, Srgap3, Srpk2, Swap70, Syk, Syne4, Tbx3, Tdrkh, Tgif1,
Tinagl1, Tll1, Tlr1, Tlr4, Tmem184b, Tnik, Tnk2, Tpcn1, Trio, Trrap, Ttc3, Ttll7, Ttyh2, Uchl1, Utrn, Vav2, Wif1, Wnk3, Wscd2, Zbtb20, Zbtb38, Zbtb46, Zc2hc1a, Zfhx3, Zfp462

Down-regulated or lower (247):
Abr, Ada, Adamts2, Adamts20, Adarb1, Add3, Adgrg2, Adgrl3, Adh7, Adra1d, AI661453, Aldh1a3, Alx3, Angptl2, Angptl4, Aopep, Apbb1ip, Apcdd1, Apln, Aqp1, Arap1, Arhgap10, Dok1, Arxes2, Ass1,
Atp11a, Bbx, Bcl11a, Bcl11b, Bcl7a, Bdh1, Bhlhe40, Bicc1, Bok, Bpgm, C1qtnf2, Cables1, Cacna1c, Cadm1, Camk2n1, Cask, Casp12, Cav1, Cavin3, Cbln1, Ccl7, Ccsap, Chst2, Clstn2, Cmklr1,
Col12a1, Col18a1, Col25a1, Col5a3, Cped1, Cpxm2, Crabp1, Cracd, Crip1, Crispld2, Csf1, Cst3, Ctsk, Ctxnd1, Cr2, Dhrs9, Dock10, Dock5, Dpy19l1, Ednra, Ehd3, Emp1, En1, Enox1, Eomes,
Epb41l3, Erp27, Extl3, Eya1, Fabp4, Fabp5, Fam111a, Fam174b, Fbln1, Fgl2, Flrt2, Flrt3, Fmn2, Foxf2, Frmd6, Gabra1, Rgs16, Gdnf, Gfra1, Gja1, Gjb3, Gjb4, Gm8797, Gng12, Gpc6,
Gpr149, Grem2, H2-T22, Hand2, Hecw2, Hey2, Hhip, Hoxa13, Hoxc10, Hoxd13, Hpcal1, Hycc1, Igsf10, Il13ra1, Il18rap, Il1rl1, Il4ra, Irx1, Irx2, Isoc1, Jak2, Jdp2, Kcnd3, Khdrbs3, Mpp1,
Lactb, Layn, Lgals9, Lgalsl, Lhx2, Lhx9, Lin7a, Lipg, Lmo4, Lmo7, Lrrc15, Lrrtm1, Lsp1, Lurap1l, Man1a, Maob, Mid1ip1, Mmp3, Msx1, Nfatc4, Notch1, Npas2, Nrp2, Ntn4, Nxn,
Olfm1, Osbpl3, Otud7a, P4ha3, Pakap, Papss1, Pax3, Pcdh10, Pcsk5, Pdgfb, Pdzd2, Peli2, Pgap4, Pitpnm3, Plac9, Plce1, Ppbp, Prdm1, Prkar2a, Prkg2, Prr16, Prrx1, Ptk2b, Ptk7, Ptprm,
Pxk, Rab8b, Rap1gap2, Rars1, Rcan2, Rgcc, Rhoj, Ripk3, Rnf144b, Ror2, Rpl39l, Rufy1, Rxrg, S100a4, S100a7a, Sbspon, Sema5a, Sema6d, Sfn, Sgk3, Sh3rf3, Shank2, Shox2, Shtn1, Sipa1l1,
Slc1a3, Slc5a6, Slco4a1, Slit2, Slit3, Smim10l2a, Sp9, Spata13, Spats2l, Sri, St3gal2, St3gal6, St6galnac4, Steap1, Steap2, Stk17b, Stox2, Synm, Syt13, Syt8, Tbx15, Tchh, Tenm4, Tfap2a, Tfap2b,
Thbs2, Thy1, Tln2, Tmem119, Tmem132c, Tmem200a, Tmem254, Tmem47, Tmem64, Tnn, Tpbg, Ttc7b, Tuba4a, Twist1, Twist2, Txnl4a, Vim, Wnt7a, Zc3hav1, Zcchc24, Zfp703, Zfp704

Set: Mef Mdmx Disrupts Ck1-Alpha GSE148138 1
Study: GSE148138
